Gene list: Human skeletal muscle 19 years vs 65 years GDS4858 aging:10
Species: Homo sapiens
Database: Enrichr library Aging Perturbations from GEO
Study: GDS4858
Set type: genes differentially expressed between older and younger samples
Resource: http://www.ncbi.nlm.nih.gov/geo/

Up-regulated or higher (259):
ABCC6, ABLIM1, ACTA2, ACTG2, ACTN1, ACTN4, ACVR1C, ADAMTS5, ADD3, ADIPOQ, ADIRF, ADRA2A, AEBP1, AHRR, AK4, AKR1C2, AKR1C3, ALDH2, AMIGO2, AMOTL2, ANKRD20A9P, ANKRD36B, ANP32B, ANXA5, AOC3,
APOD, ARL6IP1, ASB15, ASS1, ATG12, ATP8B1, AZGP1, BBX, BHMT2, BMAL1, BNIP3L, C1R, C3, C7, CALB2, CALML6, CARMN, CAVIN1, CCDC3, CCDC80, CCL14, CCL21, CCN5, CCND1, CD36,
CDO1, CEBPA, CES1, CFD, CHRDL1, CIDEA, CIDEC, CLEC3B, CLU, CNN1, CORO1C, CPE, CPNE3, CRIM1, CRIP1, CRIP2, CSRP1, CSRP2, CTSO, DDIT4, DDIT4L, DDR2, DEMA1, DGAT2, DPYSL2,
DYNLL1, EBF1, ECRG4, EDIL3, EDNRA, EFEMP1, EFHD1, EFNB2, EGFL6, EHBP1, EIF3G, ESRRG, FABP4, FABP7, FAM107B, FAM89A, FAT1, FBLN2, FBXL3, FBXO40, FLNA, FLRT2, FMO2, FMOD, FRZB,
G0S2, GABRE, GADD45A, GALNT17, GP1BA, GPAM, GPC6, GREB1L, GTF2H3, GUCY1A1, GYG2, H19, HACD2, HOXC6, IGFBP6, IGHG2, IRAG1, IRF2BPL, ITIH3, ITIH5, ITLN1, KCNAB1, KCTD12, KIF5B, KLB,
KLF10, LAMA5-AS1, LEP, LGALS1, LGALS12, LGALS3BP, LINC00339, LINC00886, LOC100134445, LOC100288152, LOC100505497, LOC100505584, LOC100506966, LOC100507328, LOC101926960, LOC101929076, LOC151121, LOC285178, LONRF3, LOXL1, LRP1B, LURAP1L, MALAT1, MANF, MAOA,
MAP1B, MATN2, MCAM, METTL21C, METTL27, MFAP4, MFAP5, MGP, MGST1, MIR30C2, MMD, MRGPRF, MT1E, MT1F, MT1H, MT1HL1, MT1X, MT2A, MTARC1, MTURN, MYH11, MYH8, MYL9, MYOCD, MYOF,
NET1, NEURL1B, NFIL3, NIBAN1, NOTCH2NLA, NPY1R, NQO2, NTRK2, PALM2AKAP2, PAMR1, PAPSS1, PARM1, PCDH9, PCDHGA4, PCDHGA8, PCK1, PCOLCE2, PFKFB3, PJA1, PJA2, PLA2G2A, PLAT, PLEKHG6, PLIN1, PLIN4,
PLOD2, PLPP3, PLSCR4, PMS2P9, POR, PPARG, PPIG, PPL, PRELP, PRKAR2B, PTER, RARRES2, RBMXL1, RBP4, RBP7, RERGL, RILPL2, RNASE4, RPL3, RPS3, RPUSD4, SAA2, SCD, SCRN1, SELENOM,
SERPING1, SFRP2, SGCE, SHISA2, SLC16A7, SLC25A1, SLIT2, SMAGP, SUSD5, SUZ12P1, SYNE3, TAGLN, TGFBR3, THRSP, TIMP2, TMEM140, TMEM14A, TMEM181, TMIGD2, TMT1A, TNFAIP8, TNMD, TOP1, TPPP3, TRIOBP,
TUFT1, TXNIP, UGDH, USP1, VIT, WBP1L, WFDC1, WFS1, ZNF559

Down-regulated or lower (341):
ACYP1, ACYP2, AGPAT1, AKAP19, AKT1S1, ALOX5AP, ANKRD33B, AOPEP, APOBEC3A, APPL2, AQP4, AQP9, AS3MT, ATF3, ATP5F1D, B4GALT5, BASP1, BAZ1A, BCO2, BHLHE41, BPGM, BSG, BTBD2, BTG2, C16orf54,
C1orf162, C5AR1, C6orf136, C8orf82, CARM1, CARNS1, CASTOR3P, CCN1, CCN2, CCR3, CDC37L1, CDCA7L, CDNF, CEBPG, CENPV, CFAP95, CHAC2, CHCHD10, CHIC2, CHP1, CHUK, CHURC1, CIART, CIMIP2B, CISD1,
CISH, CLIC6, CLPTM1, CMTM2, CNKSR1, COL6A6, COTL1, CRNDE, CSF2RB, CSF3R, CSRNP1, CTSS, CXCR2, CXCR4, CYP2J2, DDN, DDX39A, DGKZ, DHCR24, DLEU1, DOK7, DPH3, DYRK1B, EHBP1L1, EIF4EBP1,
EN1, ENPP5, ERI3, ETNPPL, EVI2B, EXOC8, FAM162B, FAM171A1, FAM217B, FASTKD3, FBP2, FBXO6, FCGR3A, FCGR3B, FCN1, FGL2, FGR, FHIT, FKTN, FLJ44896, FOS, FPR1, FRAT2, FSAF1, FSD1L,
GADD45G, GBF1, GBP3, GCA, GCLM, GON7, GPCPD1, GREM1, GSTM1, GSTM2, GSTM4, GSTT1, GUF1, GYS1, H2AC19, H2BC21, HACD1, HCFC1R1, HEATR5A, HLA-DQA1, HOMER2, HOMER3, HRAS, HS6ST2, HSF2,
HSPB6, HSPBAP1, IDH3A, IER5, IFRD1, IGDCC4, IL32, IRF2, IRX5, ITGB1BP2, ITGB3BP, ITGB6, ITIH4, JUNB, JUND, JUP, KANSL1-AS1, KBTBD2, KCNJ11, KCTD9, KDM1B, KLHL34, KLHL40, KPNA1, KRT31,
LAPTM5, LCP1, LINC00312, LINC00844, LINC01002, LMO1, LMO2, LOC100129550, LOC100190986, LOC100287497, LOC100288320, LOC100288911, LOC100506114, LOC100506476, LOC100506563, LOC100506870, LOC100507237, LOC100507376, LOC100507448, LOC100510009, LOC100510093, LOC100510224, LOC283737, LOC401317, LOC643072,
LOC646736, LOC646903, LOC729887, LPIN1, LRFN3, LRIF1, LRRK2, LRRN1, LYSET, LYZ, MAFF, MAP2K3, MED24, METTL21EP, MFAP3L, MFN1, MIEF2, MIMS1, MIR4458HG, MLLT11, MNDA, MOCS2, MPEG1, MRLN, MRPL48,
MXD1, MYBPH, MYF5, MYL5, MYLK4, MYO1F, NAF1, NAMPT, NCEH1, NCF1C, NCF2, NDUFB8, NDUFV3, NEDD1, NINJ2, NKIRAS2, NNMT, NNT-AS1, NPIPB5, NPTN-IT1, NR1D1, NR4A3, NUDT6, OGDH, OLFML3,
OLIG1, OR7E35P, OR7E47P, ORAI1, OSBPL3, OTUD1, OXNAD1, P2RX5, P2RY13, PANK1, PANX1, PARVB, PBDC1, PDK4, PENK, PHF5A, PHTF2, PHYHD1, PIGW, PITX2, PKM, PLA2G7, PLAAT1, PLEKHO1, PLGRKT,
POLE3, POPDC1, POPDC1-AS1, PPIF, PPM1J, PRCC, PRMT3, PROK2, PRPS1, PTGR2, PTPN20, RAB4A, RAPGEF1, RASSF2, RGS18, RGS2, RHOBTB1, RIPOR2, RNF149, RNF150, RNF44, ROGDI, RPAP3, RPS6KC1, RTN2,
RXRG, S100A1, S100A12, S100A8, S100A9, S100P, SCML1, SCN3B, SCN4B, SDHAF4, SELL, SEMA6C, SERF1A, SF3A3, SGK1, SH2B3, SH3BGRL3, SH3RF3, SHISA4, SHPRH, SLC16A1, SLC16A3, SLC19A2, SLC22A4, SLC22A5,
SLC25A25, SLC2A4, SLC38A1, SLC47A1, SLC49A4, SMAD1, SMG1P5, SMTNL2, SNHG8, SOCS2, SORL1, SPHAR, SS18L1, ST3GAL6, STAM, STIMATE, TFRC, TLR2, TMEM158, TMEM185B, TNFRSF12A, TOGARAM2, TP53INP2, TRIP10, TTC7B,
TUBG1, TYROBP, UBE2M, UPP1, VNN2, WBP2, WEE1, YTHDF3, ZBED5-AS1, ZBTB16, ZBTB18, ZCCHC10, ZFP3, ZNF195, ZNF415, ZNF768
